# Idarubicin (hydrochloride)_AN3 CA

Organism: Homo sapiens
Source: Harmonizome dataset Tahoe Therapeutics Tahoe 100M Perturbation Atlas
Set type: drug perturbation
Association: gene-drug perturbation associations by differential expression of gene following drug perturbation
Measurement: gene expression by RNA-seq

Idarubicin (hydrochloride) perturbation in AN3 CA cell line (Tahoe Therapeutics)

Increased expression (100):
RPS2, POLR2A, HIP1, EEF1A1, CTNNA1, BCOR, GSE1, PRPF40A, MACF1, ARL15, FBXL7, FTH1, TNRC18, PITPNC1, EEF1G, ARID1B, UACA, ARL6IP1, CDR2, RAD51B, HDGFL3, ERBIN, COL27A1, SFTPA2, RRM2,
APLP2, NTN1, HIVEP3, TCF12, IRF3, HOXA3, MYH10, ARHGEF11, RPL4, KLHL29, FUS, INPP5A, GNAS, BCKDHB, TPM3, YWHAE, CUX1, RRAS2, LARGE1, YBX3, ARID1A, KIF26B, REST, SMARCA2, PHF21B,
ALG11, TAC4, RPS6, NIN, POM121, SNED1, SYAP1, FNBP1, CLSPN, NRG2, PPME1, UTRN, PPP1R15A, EIF3A, NECTIN2, LMTK2, REL, FGFR1, CECR2, TOP1, GRK5, YBX1, SSBP3, RPLP1, PHF21A,
EIF4H, NAA50, DOCK3, TCF7, BRAF, SUPT6H, SLC4A7, TASOR2, PDE3B, CYTH3, BAZ1A, CHD3, IQSEC1, ACOT7, PITPNA, BBX, CYTH1, FGFR2, MTREX, ZNF345, NR6A1, CALR, YES1, HMGN2, CALM2

Decreased expression (100):
- CADM2 (cell adhesion molecule 2)
- MEST (mesoderm specific transcript)
- VIM (vimentin)
- PRKG1 (protein kinase cGMP-dependent 1)
- PTMA (prothymosin alpha)
- GBE1 (1,4-alpha-glucan branching enzyme 1)
- GAPDH (glyceraldehyde-3-phosphate dehydrogenase)
- NFIB (nuclear factor I B)
- LDHA (lactate dehydrogenase A)
- TPK1 (thiamin pyrophosphokinase 1)
- B3GALT1 (beta-1,3-galactosyltransferase 1)
- PEG10 (paternally expressed 10)
- NDRG1 (N-myc downstream regulated 1)
- MEOX2 (mesenchyme homeobox 2)
- ENO1 (enolase 1)
- CENPF (centromere protein F)
- RPL35A (ribosomal protein L35a)
- IMMP2L (inner mitochondrial membrane peptidase subunit 2)
- MT2A (metallothionein 2A)
- FNDC3B (fibronectin type III domain containing 3B)
- RPS8 (ribosomal protein S8)
- DLG1 (discs large MAGUK scaffold protein 1)
- HMGA2 (high mobility group AT-hook 2)
- ZEB1 (zinc finger E-box binding homeobox 1)
- RPL34 (ribosomal protein L34)
- MYOF (myoferlin)
- POTEF (POTE ankyrin domain family member F)
- PDE4D (phosphodiesterase 4D)
- HSP90AA1 (heat shock protein 90 alpha family class A member 1)
- RPS25 (ribosomal protein S25)
- ACTG1 (actin gamma 1)
- FTL (ferritin light chain)
- TTC3 (tetratricopeptide repeat domain 3)
- TMSB10 (thymosin beta 10)
- ERO1A (endoplasmic reticulum oxidoreductase 1 alpha)
- RPS5 (ribosomal protein S5)
- PICALM (phosphatidylinositol binding clathrin assembly protein)
- PKM (pyruvate kinase M1/2)
- CD55 (CD55 molecule (Cromer blood group))
- SLC38A2 (solute carrier family 38 member 2)
- VDAC1 (voltage dependent anion channel 1)
- RPS13 (ribosomal protein S13)
- MTDH (metadherin)
- EEF2 (eukaryotic translation elongation factor 2)
- DEK (DEK proto-oncogene)
- TPM4 (tropomyosin 4)
- HSPA5 (heat shock protein family A (Hsp70) member 5)
- HMGA1 (high mobility group AT-hook 1)
- SLC2A3 (solute carrier family 2 member 3)
- PGK1 (phosphoglycerate kinase 1)
- CNOT1 (CCR4-NOT transcription complex subunit 1)
- RPS23 (ribosomal protein S23)
- HSP90B1 (heat shock protein 90 beta family member 1)
- P4HB (prolyl 4-hydroxylase subunit beta)
- CDK6 (cyclin dependent kinase 6)
- TOP2A (DNA topoisomerase II alpha)
- ASPH (aspartate beta-hydroxylase)
- EGFR (epidermal growth factor receptor)
- CENPE (centromere protein E)
- AFF4 (ALF transcription elongation factor 4)
- LINGO2 (leucine rich repeat and Ig domain containing 2)
- RAB7A (RAB7A, member RAS oncogene family)
- NF1 (neurofibromin 1)
- ZCCHC7 (zinc finger CCHC-type containing 7)
- LPP (LIM domain containing preferred translocation partner in lipoma)
- SREBF2 (sterol regulatory element binding transcription factor 2)
- RPS19 (ribosomal protein S19)
- SNX14 (sorting nexin 14)
- GPRC5A (G protein-coupled receptor class C group 5 member A)
- S100A9 (S100 calcium binding protein A9)
- COPA (coat protein complex I subunit alpha)
- FLNB (filamin B)
- UBE3C (ubiquitin protein ligase E3C)
- PIK3C2A (phosphatidylinositol-4-phosphate 3-kinase catalytic subunit type 2 alpha)
- SOX4 (SRY-box transcription factor 4)
- UBR5 (ubiquitin protein ligase E3 component n-recognin 5)
- HNRNPD (heterogeneous nuclear ribonucleoprotein D)
- GFPT1 (glutamine--fructose-6-phosphate transaminase 1)
- SCFD1 (sec1 family domain containing 1)
- SPPL3 (signal peptide peptidase like 3)
- PRELID2 (PRELI domain containing 2)
- ECT2 (epithelial cell transforming 2)
- RPL23 (ribosomal protein L23)
- IARS1 (isoleucyl-tRNA synthetase 1)
- SEPTIN11 (septin 11)
- RPL7A (ribosomal protein L7a)
- RPL9 (ribosomal protein L9)
- INTS6 (integrator complex subunit 6)
- COL5A2 (collagen type V alpha 2 chain)
- FN1 (fibronectin 1)
- RPS24 (ribosomal protein S24)
- KAZN (kazrin, periplakin interacting protein)
- TUBB (tubulin beta class I)
- ARIH1 (ariadne RBR E3 ubiquitin protein ligase 1)
- BRWD1 (bromodomain and WD repeat domain containing 1)
- BTBD3 (BTB domain containing 3)
- PCM1 (pericentriolar material 1)
- SEC31A (SEC31 homolog A, COPII component)
- BIRC6 (baculoviral IAP repeat containing 6)
- FAM13A (family with sequence similarity 13 member A)
